CPC016 MCF7 24H-caffeic acid phenethyl ester-10.0
Homo sapiens, Enrichr library LINCS L1000 Chem Pert

Set type: genes differentially expressed after treatment with a drug or compound
Resource: https://clue.io/

Up-regulated or higher (25):
SH3BP5 LMX1B CEP104 CCND2 PNP DNAI2 EPN2 STK39 LOC440434 ADA ADRA1A PTK2B ITGA2B TAF1A RAD50 APOE EI24 CDKN2D CACNA2D2 ODR4 UBQLN2 USP14 BBIP1 HSPG2 AKR1B1

Down-regulated or lower (23):
- ABHD5 (abhydrolase domain containing 5, lysophosphatidic acid acyltransferase)
- ACTB (actin beta)
- ASS1 (argininosuccinate synthase 1)
- CALCRL (calcitonin receptor like receptor)
- CD80 (CD80 molecule)
- CDC14A (cell division cycle 14A)
- CES3 (carboxylesterase 3)
- CSGALNACT2 (chondroitin sulfate N-acetylgalactosaminyltransferase 2)
- DCAKD (dephospho-CoA kinase domain containing)
- DHRS12 (dehydrogenase/reductase 12)
- DUSP3 (dual specificity phosphatase 3)
- FBXW4P1 (F-box and WD repeat domain containing 4 pseudogene 1)
- FXYD3 (FXYD domain containing ion transport regulator 3)
- GFUS (GDP-L-fucose synthase)
- GUCY1A2 (guanylate cyclase 1 soluble subunit alpha 2)
- LSR (lipolysis stimulated lipoprotein receptor)
- MLLT11 (MLLT11 transcription factor 7 cofactor)
- MYL9 (myosin light chain 9)
- PAFAH1B3 (platelet activating factor acetylhydrolase 1b catalytic subunit 3)
- PPBP (pro-platelet basic protein)
- SATB1 (SATB homeobox 1)
- STAT5B (signal transducer and activator of transcription 5B)
- WNT6 (Wnt family member 6)
